Set: ERBB2 knockdown 96h HT29
Species: Homo sapiens
Database: Enrichr library L1000 Kinase and GPCR Perturbations
Set type: genes differentially expressed after knockdown, knockout, mutation or overexpression of the named gene
Resource: https://clue.io/

Up-regulated or higher (300):
AAK1, AAR2, ABCA4, ACTL7B, ADAM20, ADGRL3, AFF3, ALPI, APC2, ARHGAP26, ARR3, ASMT, ASTN1, ATP8B2, AVPR1A, AZGP1P1, B4GALT7, BMAL1, BMP4, BMP8A, BTBD7, BTN2A3P, C1orf35, C3orf36, CACNA1B,
CASS4, CCDC30, CCDC40, CDK13, CDK5R1, CDKL5, CDKN1A, CEP250, CFAP44, CFAP74, CHERP, CHRD, CHRNA10, CHRNA6, CHRNG, CLBA1, CMKLR1, CNGB3, CNOT4, CNR1, CNTFR, CPVL, CSN2, CTSL, CYLC1,
CYTH3, DCAF4, DCAKD, DCHS2, DDX51, DELEC1, DGCR5, DHX34, DISC1, DLGAP2, DLK2, DNAJB1, DOCK9, DOT1L, DPYSL4, DRAP1, DRD2, DRICH1, DTNB, DUSP6, EBNA1BP2, EDRF1, EFCAB6, ENOX1, ERC2-IT1,
ESS2, FAM193A, FAT1, FETUB, FGF16, FGF22, FGF8, FKBP15, FOXE3, FRK, GABRA3, GAPDHS, GDNF, GFOD1, GFRA3, GJB3, GLP1R, GM2A, GON4L, GP6, GPR45, GPR50, GRIN2C, GRK2, GRM6,
GSTT4, H2AC4, HEMK1, HES2, HFE, HIF1AN, HLA-DOA, HLA-DRB6, HOXA11, HS3ST3B1, HTN1, HTR1A, ICA1, IFNA10, IFNA6, IFNA7, IFT54, IGHG1, IKBKE, IL23A, IL5, IL5RA, INO80B, INPP1, INPP4A,
INTS15, IRGC, ITPK1, ITPKC, ITPR1, KANSL3, KCNG2, KCNJ14, KCNJ9, KCNQ3, KCNV2, KIAA1654, KLF17P1, KLHL29, KMT2D, KRT37, KRT84, L2HGDH, LENEP, LILRA1, LILRA3, LINC01711, LMTK2, LMX1B, LOC100131510,
LOC100287483, LOC646934, LOC730227, LUZP2, LY6G6E, LYPLA2P1, LYZL6, LZTS1, MAPK4, MATN1, MED8, MLXIP, MPIG6B, MRPL19, MT4, MTERF1, MTF1, MTNR1A, MVK, MYBBP1A, MYO9B, NCKAP1, NCLN, NCR2, NECTIN1,
NEU2, NFATC3, NFKBIB, NMT1, NOP16, NR3C1, NRG2, ODF1, OGG1, OPN1SW, OR1F1, OR1F2P, OR2H2, OR7C1, OR7E19P, OSBP, OTUD7B, P2RX3, PART1, PAX1, PBX2, PCDHB13, PCDHGA1, PCGF1, PDPK1,
PDX1, PEX16, PFKFB4, PHF24, PHLDB1, PLA2G2E, PLAAT2, POM121L2, POPDC2, PPARD, PPP4C, PRAMEF10, PRDM10, PRDM9, PRKCQ, PRUNE1, PRY, PTPN21, RAB40AL, RARA, RBFA, RBM19, RBMS2, RDH8, RECQL5,
RGS12, RGSL1, RNF185, RNF216, RPL7A, RPS23, RXFP3, SAFB2, SAP30L, SCAND2P, SCARB1, SDHB, SEMA3D, SGCA, SIRPG, SLC12A4, SLC25A4, SLC52A1, SLC8A1, SPAG11A, SPATA31C2, SPATA6L, SRGAP3, SRPX2, SSTR1,
STAM2, STAP2, STK25, SYT12, TAAR5, TACR3, TAS2R14, TBX1, TBX6, TBXA2R, TCOF1, TCTN1, TEC, TECPR2, TF, TGFA, THOC5, THRA, TIAM1, TINAGL1, TMEM63A, TNFRSF9, TNR, TRAP1, TRAV8-3,
TRBV10-2, TRIM46, TRPC7, TSNAXIP1, TUB, TUBGCP2, TXNRD2, ULBP1, USP6NL, VAPB, WDR25, WIF1, WRAP53, WRAP73, ZBTB17, ZFP64, ZFR2, ZIC4, ZKSCAN5, ZNF142, ZNF197, ZNF280B, ZNF335, ZNF446, ZNF79

Down-regulated or lower (300):
ATF7, UCN, UBE2B, RNH1, CYB561, HROB, TPT1, LARP1, KHSRP, TTBK2, SLC35F2, LUZP1, GPR135, TFAM, ADRA1A, MAGEA11, MTSS2, PIWIL2, RPL17, LGALS4, PHF2, SHMT1, RNASEH2B, RFC2, PKN2,
ATF6, TMCO1, KIF20B, MCF2, H2BC13, PDHX, RFPL1, NUSAP1, CERNA1, ZNF614, ZNF355P, TEX12, FOXD3, RPS15A, CTNNBL1, PHKB, COG2, KIAA0319, TAAR3P, AGBL3, ZNF221, LOC51145, DCAF8, BIRC5, ADI1,
ZNF41, ABCB11, LPAR4, LRRC20, PTGS2, RPS13, ELOA2, SIRT5, OSBPL7, LTB4R2, SUV39H2, RNF122, SLC2A4, TFAP4, CCDC87, SEC14L3, CHST8, AAAS, COL6A2, NCBP1, ZNF518A, PLEKHH3, CRYGB, RPL21, BRCA2,
NDST4, ALOX15, MCM3, RPL13A, MLLT10, RPS18, TIMELESS, RPL22, MYCNOS, TRIM10, RPLP1, MGMT, SEMA7A, KIAA0087, ATF1, ELOVL6, C3orf18, SLC25A30, OPHN1, ATAD5, CCDC121, MSH6, BCCIP, ZNF695, API5,
B3GALT1, RPLP2, CAPN5, ERBB3, OR3A2, NUP93, WDR76, NDFIP1, CAT, ECE1, NENF, TULP1, KRT32, NEMP1, NOX3, HACL2, PXN, OPRD1, OR10H2, HMGN5, LPGAT1, PDE6A, TAFAZZIN, RPS4X, ZNF287,
UCHL5, HADH, PTPN1, KCTD2, MAGEA8, UNG, NUP85, IQSEC2, NPHP1, CRX, PYGO1, KSR1, FOXB1, YIPF6, NAGLU, KLK15, MOGAT2, CCDC82, AP4E1, SYPL1, OR11A1, PCMT1, PAPOLG, FAM149B1, NOL10,
SLC28A2, RND2, DLG4, CDC27, DUS4L, EPM2A, EXOC6B, TMEM209, ACTR2, KIR3DX1, ACOT11, NYX, CUL5, PAH, H2BC14, ADRB1, PDC, RRAGB, CCDC68, ERBB2, H4C1, IFNA2, GOLGA8G, LAPTM4A, SCAPER,
MYD88, LRRC49, ZNF771, GNRHR, INTS14, ZNF234, FLJ21369, SDHC, SPO11, DARS2, KLRA1P, VDAC1, NSD2, KIF24, CDADC1, RPL19, TMEM214, HERC3, USP49, H2AC16, KIAA0408, CYSLTR2, JPH2, SNTB2, ACAD10,
SSX5, ALLC, REEP5, ASIC2, INPP5K, MBOAT7, TTC21B, HNF4A, ZBTB5, FBXO9, BUB1, AAMDC, GHITM, TM9SF3, NPAT, KRT35, CYCS, CATR1, RNF8, RPL7, SAA3P, PTPN9, GIPR, ZNF667, FOXL1,
HIF3A, SCN11A, PURG, GLYR1, UGDH, ROCK2, CDC5L, HTR1D, NR2F6, POU3F1, GABARAPL3, HMGB1, CYP2A13, EPHA3, SLC5A2, AKAP1, DSC3, HTR6, ZW10, CDX2, ETFA, GATA2, TRMT44, SCN8A, RAD51,
SNX1, GFRA2, C1orf50, IQCH, LOC100093698, DCTD, CEBPB, TNPO2, GMEB1, AKAP5, ACHE, STK38, PHLPP2, PCBP2, FLJ11710, KRT8, CHRNB3, MRPS16, BMP5, TBR1, ATOH1, ACVR1B, NET1, SLC25A10, COBLL1,
CYB5B, POP4, DDB2, PCDHA3, OR3A1, A4GNT, TCP10L3, FLJ20712, HNRNPK, SUMO2, FKRP, COASY, DNAJC16, ZKSCAN8, HRH4, RNF121, TCEAL4, SPTLC3, CELF3, FBXO4, KLHL20, FUT9, SERPINB10, WNT3, RPS10
